Organism: Homo sapiens
Source: Harmonizome dataset LINCS L1000 CMAP CRISPR Knockout Consensus Signatures
Set type: gene perturbation
Association: gene-gene associations by differential expression of gene A following perturbation of gene B
Measurement: gene expression by L1000 assay

Increased expression (250):
BAMBI, HSPA1A, TUBB2A, CXCL8, LTF, XIC, LCN2, ATF3, ADM, HSPA6, MARCKS, RND3, H1-2, KLK11, S100A8, PI3, CRYAB, KCTD12, S100A9, C3, HSPB1, TCN1, H2AC6, BHLHE41, RGS1,
CXCL5, C1QA, SERPINB2, CXCL1, ALOX5AP, ECM1, SULT1C2, LGALS3BP, PLAAT3, PITX1, MYRF, ADAMTS1, KLK10, CENPE, GPRC5B, PFKFB3, COCH, IFI6, DDIT4, TUBB2B, NVL, TRIM16, IRF7, SLPI, LYPD1,
RGS2, CCN2, SLC12A2, C1QB, PDGFA, NRIP1, HSPA2, SOX9, PITX3, CHI3L2, PWP1, RGS10, PERP, PMP22, GJA1, MBNL2, SRGN, ZNF185, CCNA2, DNAJB1, MX1, DDX42, SNHG32, FCGR3B, PSAP,
ANXA3, PLK2, CXCL2, SFRP1, FLNA, KRT14, S100A12, TBC1D4, DPP4, MVP, NRCAM, COL6A2, RELB, NIBAN1, IER3, EIF3G, ADGRG6, TERT, MNAT1, MAL, SPON2, BIRC3, REG1A, PLIN2, TM4SF1,
HERC6, LTBP2, FSCN1, PLK1, RIGI, PDZK1IP1, EDN1, SERPINB1, CCNF, SP100, CXCL3, AKR1B1, ADAT1, HMOX1, PRAME, LYZ, GATA6, CAMP, SERPINB6, CEBPB, LPAR6, OGFRL1, TLR2, MICAL1, SAT1,
DIPK1A, IFIT1, GUSBP3, AMIGO2, OGA, CCL20, SLA, UCP2, MS4A4A, ARHGAP29, TMEM131L, SYNGR2, POLDIP2, VEGFA, TGM1, MAGEA3, H2BC5, IFIT3, ARMCX6, VNN1, UCHL1, SRPX, IER5, RANBP2, CA2,
FCGR2A, ENAH, FANCA, ARPP19, PPP1R3C, SERPINE1, WWC1, CXCL10, GPATCH2, VLDLR, H1-10, SOX10, VSIG4, DCUN1D4, MDK, NDRG1, JMJD6, IGF1R, COQ8A, MAP4K4, SLC2A5, CORO1A, CNPY3, RNH1, CNP,
TNFAIP2, LHFPL2, H2AC25, TNFAIP3, ABHD4, CYTL1, PALLD, DEFB1, MORC4, KIF2C, AKAP8L, PMAIP1, GOLT1B, ARPC4, ERAP2, SLC3A2, NCALD, CX3CR1, SEL1L3, TESC, BPHL, ACTN1, MMP1, KLHL21, LOXL2,
AKR1B10, HMGA1, SP140L, MRPS16, PODXL, TBC1D8, S100P, CXCR4, U2SURP, RSL1D1, IFI27, CSRP2, SRPRB, DHRS9, CD14, FRMD4B, EVI2A, NEU1, MELK, CSTA, GPI, FN1, DERL2, TNIP1, MS4A6A,
SH3TC1, S100A7, FOSL2, COXFA4L2, DNAJB6, TPD52L2, PLEKHB1, FSTL1, BST2, MMD, STC1, PDCD11, CD59, NID2, GOLGA4, INHBB, PAPSS2, TMEM45A, CHAC1, NECTIN2, BIN1, TFDP2, UBE2L6, CDK2AP2, DCHS1

Decreased expression (248):
OLFM1, RPS4Y1, MICAL2, PCP4, GAPDH, CHP1, AUTS2, ABAT, LMO3, PTGIS, EIF1AY, SFTPB, C14orf132, XYLT1, SFTPA2, CD9, SFTPD, PCGF2, EREG, SNAP25, C4BPA, RAD23B, ENOPH1, CEACAM6, DCLK1,
RXRA, KRT19, CPS1, ACSL5, FABP1, FUCA1, DHRS2, TFF3, SKP2, RAB21, SELENBP1, SLC26A3, KRAS, PRKCB, PHACTR2, MED1, MEF2C, FAM120A, GPNMB, APLP2, ITGBL1, HSD17B6, SPIN1, TLR4, HGSNAT,
ALDH5A1, SIRT3, S100A2, NR2F1, PTP4A2, PCLAF, PDE2A, TMT1A, CDH1, GGH, CNTNAP2, S100A4, ASPN, ATP8A1, MYH11, BRINP1, MT1E, ARHGAP44, SUB1, SFTPC, ITM2A, FAM3C, SORL1, GALNT11, SORD,
HLA-DQA1, FBXW2, HNMT, FRZB, LDB2, MT1M, CES1, SCNN1A, DHFR, CEBPA, RAB11A, DDX3Y, RPIA, SFN, NFATC3, IMPA2, AOC1, COMP, KRT8, CACNA2D2, VAMP1, AHCYL2, PID1, LSAMP, PEG3,
HNRNPA3, SLC27A3, HOXC6, TBL1X, AKR1C2, ISCA1, YEATS4, KANK2, NKX2-1, RPA3, AVL9, CRIP1, KIF1A, UGT2B17, LEFTY1, CPA3, MXRA5, GATA3, CEMIP, TSPAN7, NTRK2, MET, KIAA0513, PCF11, NPTXR,
SLC25A13, PARM1, FMO3, DNM1L, CEACAM5, SHISAL1, PAFAH1B1, SAP18, TSPO, GNAQ, BRD3, TAF9B, SCGB1A1, ID2, PAK1, PRR15L, CDKN1B, UBR7, GPA33, FBXL14, SLC17A7, CCK, ANGEL2, LRRC40, ALDH6A1,
SERPIND1, XPO7, C9orf78, NRGN, GPR87, GSE1, DCXR, TRAPPC10, UBE2N, NEFH, NAV2, AGPAT5, KCNS3, SPG21, SPAG7, PRRC2B, CYP2B6, BPIFA1, CLCA1, ALDH3A2, CDH13, RALGPS1, NPTN, FLI1, PKP1,
CBX6, TOR1A, CCL14, ABHD6, RAB40B, PRMT2, HDAC1, SNX1, HIP1, DACT1, MRPS14, HAT1, CDK19, RALGDS, ZNF365, TAGLN3, UFM1, ATP6V1B2, LANCL1, MTMR9, DAZAP2, LGR5, EPS15, CD200, SULT1A1,
CAND1, HOXA5, ERLIN2, THAP9-AS1, APPBP2, NDUFA5, EPHA4, SERPINA6, RFX5, ADGRE2, TIPRL, ATP6AP2, ANP32B, NFASC, PRR5L, USP9Y, SATB2, SEPTIN9, PTN, THBS2, CHRDL1, RAP2A, NDRG3, BCL7B, GCHFR,
SULT1A2, CCDC92, RFK, BLTP2, FZD10, HPGD, UBL3, SIAH2, SLCO3A1, EIF2AK2, HS3ST2, NUCKS1, STS, SH3BGRL3, MYCN, SEPTIN7, ARB2A, NPY1R, SLC26A2, CAMKK2, PPP2R5E, FAM234B, PAPOLG

Set: ASS1
argininosuccinate synthase 1. The protein encoded by this gene catalyzes the penultimate step of the arginine biosynthetic pathway. There are approximately 10 to 14 copies of this gene including the pseudogenes scattered across the human genome, among which the one located on chromosome 9 appears to be the only functional gene for argininosuccinate synthetase. Mutations in the chromosome 9 copy of this gene cause citrullinemia. Two transcript variants encoding the same protein have been found for this gene. [provided by RefSeq, Aug 2012] (NCBI Entrez Gene Database, 445)
Link: https://ncbi.nlm.nih.gov/gene/445
